Set: Up-regulated Genes Overlapping Between PRC2 KO At 3 Mon And HD Human Patients PMID27526204
Species: Mus musculus
Database: Enrichr library HDSigDB Mouse 2021
Study: PMID:27526204
Set type: gene signatures collected for Huntington's disease research
Resource: https://www.hdinhd.org/

Genes (15):
Six6 Dsp Pou4f2 Pou4f1 Twist1 Pitx2 Shox2 Tfap2c S100a10 Hoxc10 Hoxd8 Cdc50b Hoxc8 Bnc2 Pygl
